Raloxifene-650 mg/kg in Corn Oil-Rat-Liver-1d
Rattus norvegicus, Enrichr library DrugMatrix

Set type: genes differentially expressed in rat or human cells and tissues after a compound
Resource: https://ntp.niehs.nih.gov/drugmatrix/

Up-regulated or higher (241):
Abhd14b, Acaa1b, Acaa2, Acadl, Acox1, Acp2, Acsl1, Adamtsl4, Adh1c, Adi1, Adtrp, Afg3l2, Ahcy, Aif1, Aig1, Ak2, Ak3, Akr1d1, Akt1, Alad, Aldh6a1, Amacr, Apcs, Apoa2, Apoe,
Arf4, Arl1, Atp5f1d, Atp5pb, Bri3, Btbd1, C13h1orf115, C17h6orf62-ps1, C1qa, C1qb, C1qc, C4bpb, Ca5a, Cavin3, Ccl6, Ccs, Cd14, Cd63, Cd74, Cdc42, Cdh1, Cdv3l1, Ceacam1, Cfi, Cidea,
Cideb, Cisd1, Clec4f, Clu, Cnppd1, Col18a1, Comt, Copa, Cops4, Cox5a, Cpn1, Cpne3, Cpq, Cpt1a, Creg1, Ctbp1, Cth, Ctla2a, Ctsd, Ctsl, Ctss, Cxxc5, Cyp1a2, Cyp2e1, Cyp3a23-3a1,
Cyp8b1, Dars1, Ddx6, Decr1, Dlc1, Dmgdh, Dpyd, Dram2, Dusp7, Ehhadh, Ephx2, F10, F5, Fabp1, Fabp7, Fbp1, Fbxw5, Fcgrt, Fgb, Fh, Fmo5, Foxa2, Ftcd, Furin, Gadd45a,
Gars1, Gda, Gjb1, Glyatl2, Gstm1, Gys2, Hacl1, Hadh, Hadhb, Hand1, Hectd1, Herpud1, Hmgn1, Hprt1, Hsd17b2, Hspa8, Hspe1, Ifngr1, Igfbp2, Ip6k1, Irf1, Itih3, Klkb1, Lamp2, Lamtor2,
Lcat, Ldhal1, LOC498277, Lrpprc, Lsr, Map3k12, Marchf6, Mfn2, Mgat1, Mgmt, Mpnd, Mrfap1, Mst1, Mtarc1, Mtarc2, Mtdh, Myh9, Ncln, Ndufa3, Ndufa5, Net1, Nfib, Nit1, Nlrp6, Nop53,
Nptxr, Nr0b2, Nrbp2, Nupr1, Orm1, Osbpl9, Osgin1, Pck1, Pdia3, Pdia4, Pdk4, Pdpk1, Pgam1, Pgrmc1, Pgrmc2, Phb2, Pigr, Pitpnb, Plg, Plpp3, Pnpla2, Prkd3, Proc, Psma1, Psma4,
Psma6, Psmb3, Psmd11, Psmd2, Ptgis, Pttg1ip, Pum3, Rack1, Rbm8a, Retsat, Rexo4, Rnf10, Rpl10, Rpl6, Rps19, Rps3a, Rps6, Rpsa, RT1-Da, Sc5d, Scarb1, Sccpdh, Sec11a, Serpina3n, Shfl,
Shmt2, Slc22a1, Slc27a2, Slc38a3, Slc3a2, Slc4a4, Slc6a13, Slco1a1, Smpd1, Snx3, Snx5, Sod1, Spp2, Srsf5, Stap2, Stat3, Sult1b1, Swi5, Tacr1, Tent2, Thada, Timm8a1, Tmem176a, Tmt1a, Tprg1l,
Tpt1, Tspan12, Ube2b, Ubqln1, Ugdh, UGT1A6, Use1, Vmp1, Vnn1, Vtn, Wbp1l, Wbp2, Xylb, Ywhah, Zeb1, Zfp36l1

Down-regulated or lower (359):
Hmga2 Pnp Ccz1 Arhgef19 Dgat2 Cyp3a18 Gbe1 Tars1 Pyroxd2 Polg2 Sult1e1 Rdh5 HSD3B Nsdhl Atp6v0b Psma5 Churc1 Prodh1 Apoa1 C9 Memo1 Nfe2l2 Sec22b Zc3h15-ps3 Echdc2
Wfdc2 Rps8 Yipf1 Avpr1a Nubp1 Ppp4r3a Fetub Rbp1 Gls2 Kmt2b Ebp Copb2 Commd6 Nrep Ndufs2 Atp6ap2 Selenof Dhrs3 Tmem205 Rnaset2 Nme1 Gk Mrps35 C5l1 Prdx1
Upb1 Cbr4 Rab11a Kdelr1 Atp5f1c Naxe Abat Glul Acsl3 Katnbl1 Pemt Icam1 Park7 Tmem254 Erp29 Babam2 LOC302085 Nedd8 Msrb1 Wdr83os Pecr Vrk3 Chmp5 Map2k5 Capn15
Mrpl28 Hao2 Me1 Fam120a Srd5a1 Sar1b Dstn Mrps33 Serf2 Sert1 Cmc1 Serpind1 Ndufb5 St3gal6 Snw1 Azgp1 Sult1a1 Ephx1 Ibsp Slc25a20 Tcp1 Mrpl18 Tmem50a Pdcd6 Rcl1
Bola3 Cela1 Mcee Esd Fcna Chst10 Cmbl Srsf11 Thtpa Glod5 Taldo1 Mgat4b Rdh16 Echdc1 Slc35b3 Spc24 Rpl35a Mrpl41 Manf Baat Acad8 Rdh11 Tsku Cdc50a Prdx2
Micos10 Csad Prph Rpl10a Rpl32 Csrp1 Lypla1 Prelid1 Hibadh Ndufaf8 Hsd17b10 Pxmp4 Dnmt1 Lage3 Slc37a4 Fads1 Sdhb C3 Ncaph2 Zfp354a Acat1 Ldha P4hb Gsta3 Mag
Cpped1 Gldc Mlycd Gstt3 Bkgd C18h18orf32 Uqcrh Gabarap Tmem256 Hspa5 Ppa1 Dnajc3 Tmem223 Cyp2c11 Rps17 Pop5 Mpc1 Ppp1r3c Emc3 Cops9 Stac3 Psmb7 Bckdhb Pdlim1 Rbbp7
Pon1 Hmgcs1 Btf3 Ttn Slpi Selenoh Acadvl Gsta2 Amfr C2 Mvd Nap1l4 Pmvk Lrp1 Hsbp1 Rab38 Sec11c Actl6a Timm10 Mvk Slc19a2 Psme1 Canx Tubb5 Adora3
Rexo2 Nme3 Dus1l Pfdn5 Vps29 Dnajc15 Dpys Fasn Popdc2 Nit2 Rarres2 Nomo1 Serp1 Urah Gc Dek Tbca Ndufb11 Vkorc1 Psmb10 Gck Mrps5 Gckr Psmb4 Pgap6
Pxmp2 Rps10 Pfdn1 Ndufb8 Atp5mc1 Eef2 Aox1 Ddc Pcca Tat Uqcc2 Eif2s2 Eif2s1 Hp Hebp1 LOC120101643 Ang Vps36 Rnf139 Cd302 Trap1 Cyp2c22 Enpp3 Cp Rnase4
Dapk1 Notch2 Ethe1 Stmn1 Rida Tmub1 Pacc1 Mrpl16 Tst Rps15 Depp1 Grhpr Nlgn2 Otc Sdhd Apoa5 Msmo1 Ca3 CES5 Pdcd6ip Akr7a3 Bsg Rps11 Sparc G0s2
Ube2l6 Atp5po Adora1 Nr1h4 Cyp51 Htra1 Gnmt Acss2 Phlda3 Cox7b Mgst1 Tuba1b Itih4 Insig2 Alb Fahd2a Selenop Smad5 Selenow Tubb4b Ran Vps51 Cyp2a2 Rtcb Cox14
Banf1 Kmo Rpl12 Acly Stmp1 C4bpa Nr1h3 Tmem97 Tmed7 Mif Aadac Sdf2l1 Asic3 Pabir1 Slc25a25 Psmd13 G6pc1 Serpina3c RGD1561181 Pklr Mat1a Ghdc Fth1 Dio1 Atp5mf
Ssr2 Tmed10 Atp5mc3 Hmg20b Idi1 RGD1565157 Nme2 Pccb Cstb Khk Isca2 Inhbe Serpina3m Gnpnat1 Pgk1 Pah Etfb Prodh2 Gamt Perp Adhfe1 Atp5f1a Ivd Sumo3 Crem
Jpt2 Mrpl15 SULT1C1 Cxcl12 Rpl39 Lactb2 Ndufb7 Cpb2 Rps20
